Organism: Mus musculus (genes given as human orthologs)
Source: ChEA3 benchmark signatures
Content: genes that go down after a single transcription factor is knocked out, knocked down or overexpressed (GEO study)

Genes (256):
KDM6B PSMA4 GPR171 FAU BIRC3 CREM PIM1 RPL7A DONSON SRGN GCH1 KDM2B HNRNPDL SRP9 FOS CKS2 RPS26 ATP5F1D HEXIM1 POLR1D PPP1CA TMA7 SNHG12 SOD1 MIR17HG
RPS11 SAMD9L RPL41 RPL28 SDHAF1 PSENEN RPL24 LTB MRPS34 NXPE3 TUBA4A ALKBH6 HAX1 HNRNPC CD69 MORF4L2 SUMO2 ICOS H2AZ2 GIMAP4 NOP53 ZEB1 TGIF1 EMB IL2RG
TIMM13 JUNB NFKBIZ BUD31 RUNDC3B ATP10D NFKBID FNTA SNHG1 RPL8 NDUFA3 CHCHD2 NACA ODC1 SDHB COX7A2 CSNK2B GAS5 VCP SLC25A3 HIGD2A TCEAL9 MYC ERH STAT4
ITM2A IFRD1 TIMM23 CARD6 EIF1 TPM4 RPL18A IRF1 CRBN LY6E CDK11B RPL26 CNBP SAMHD1 HSPA5 ATP6V0E1 STAT6 EIF4A1 MRPS18C PPP1CC PHLPP1 NDUFA13 EGR2 DAD1 DHX40
RPS5 NXF1 NOP56 CLK1 RHOG CLEC2D HSPA8 RPL10 CD3D PPIB GADD45B TPT1 REL IER2 SQSTM1 TUBA1B STAT1 CYBA PLAAT3 MRFAP1 CD9 COX5B JTB SELENOK TRAF1
SEC61G SRSF2 B2M TNFAIP3 PNRC1 TCP1 ZC3HAV1 TSC22D1 NLRC5 PTP4A2 GIMAP6 ZFP36L1 UBA52 STMN1 IFNGR1 GMFG SNHG6 PSMB8 RELB DUSP2 HSP90AB1 TUBA1A ELOVL5 CD2 GABARAP
SUB1 SNRPD2 NR4A1 CRIP1 PCNA RAMP3 IFI27 ATP6V0C CALR CALM2 ATP6V1F ARL6IP5 GNL3 ZFP36 CSRNP1 TNIP1 OSER1 RPP21 YWHAH TNFRSF18 IKBKE ATP5MC3 UQCRB H3-3A DEGS1
NDUFB11 COX14 GIMAP7 CTSS NR4A2 DYRK2 PSME2 COX6A1 TUBB2A SLC38A2 RRAD PSMD8 DUSP1 STK17B NME2 MYL6 KLHDC3 RPL23 CDK2AP2 NFKB1 RPS3 GRAP PSMB4 CIAO2B MRPL32
NOP10 GRAMD2B NR4A3 LAPTM4A PFN1 RPL19 POLG2 PSMA2 RPL36A PPIA GIMAP3P VPS28 BEX3 SUMO1 NPC2 RP9 PSMB9 GPBP1 PAIP2 SLC25A5 ARPC2 ARPC1B RPL38 VPS37B MAGOH
DYNLRB1 ADSS2 PTMA UBXN1 CD53 CCNL1 CD3G PCBP1 NFKBIA UQCRH GPR18 RELL1 NAP1L4 CCR7 CCNL2 SELENOW RILPL2 RPS19 RABAC1 PSME1 EIF5 RGS2 SNHG8 CDT1 NDUFA1
PYHIN1 RPLP1 PLCXD2 RPL6 RPS2 CCT5

Experiment: STAT1 KO MOUSE GSE38375 CREEDSID GENE 2476 DOWN
